Set: Doxercalciferol
Species: Homo sapiens
Database: Enrichr library LINCS L1000 Chem Pert Consensus Sigs
Set type: genes differentially expressed after treatment with a drug or compound
Resource: https://maayanlab.cloud/sigcom-lincs/#/Download

Up-regulated or higher (241):
ACLY, ACTA2, ADCY6, AHNAK, AHNAK2, AK5, AKR1B1, ALOX5AP, ANXA1, AQP3, ARHGAP29, ARHGDIB, ARHGEF4, ARL6IP5, ARPC1A, ASPH, ATP2A2, ATP8A1, AUTS2, BASP1, BAZ1A, BID, BTBD3, CA2, CALML5,
CAMK2N1, CAPRIN2, CAST, CCDC6, CD1E, CD99, CDS1, CLCA4, CLDN8, CLIC3, COL4A5, CORO1A, CPB1, CRH, CROT, CST1, CTSB, CTSV, CX3CR1, CYBRD1, CYFIP1, DAZAP2, DBI, DDR1, DEPTOR,
DHCR24, DNMT1, DSP, DST, EFHD1, EFHD2, EHD3, ELOVL2, EMP1, ENTPD3, EPHB4, EREG, ERMP1, F13A1, F3, FABP7, FAM3C, FAP, FBLN5, FBN2, FCER1A, FDPS, FDX1, FLRT2, FLT3,
GABBR2, GASK1B, GATM, GDPD5, GJA1, GNAS, GOLGA8A, GPC3, GPD1L, GPR37, GPRC5A, GRAMD2B, GRB14, GSTP1, GTF2A2, GTF2I, HACD2, HEY1, HLA-DPA1, HLA-DQA1, HMGCS2, HOPX, HSPA2, HSPA8, IARS2,
ID1, ID3, IFITM3, IL1B, INAVA, IQSEC1, IRF6, ITPR1, KIT, KLF4, KRT15, KRT17, KRT23, KRT7, KRT81, LAMP5, LDHB, LMO2, LMO4, LRRC8D, LTBP2, LXN, LYPD3, MAP2K6, MAP3K5,
MAP7, MARCKS, MARCKSL1, MBD2, MDFIC, MEIS1, MET, MGLL, MREG, MUC16, MUC5B, MYH9, NAV3, NCALD, NDRG2, NETO2, NPC2, NR2F1, NRP1, NT5DC2, NUP210, OBSL1, OLFML2A, OPN3, OSBPL1A,
OXA1L, OXTR, PAK1, PAQR6, PASK, PCBP1, PCLAF, PEA15, PEG3, PERP, PIP, PIP4K2A, PLAT, PLAUR, PLEK, PLEKHJ1, PLK2, PLPP2, PLXNA2, PODXL, PON2, PPIF, PPOX, PSMD10, PTP4A1,
PTS, RAB5C, RAD23B, RAP2B, RAPGEF4, RBM15B, RDX, RFTN1, RGCC, RGS19, RHOBTB3, RORA, S100A10, S100P, SCEL, SCGB2A1, SCGB2A2, SEC61A2, SELENOP, SERHL2, SERPINB2, SGK1, SH3BP4, SH3GL3, SHC1,
SIK1, SLC2A10, SMC1A, SORBS3, SORL1, SPATS2L, SPRED2, SPTSSA, SQLE, STMN2, SUCLG2, SYCP2, TACSTD2, TAGLN2, TARBP1, TBC1D9B, TCEA2, THY1, TKT, TMEM204, TMEM243, TMEM43, TNFAIP3, TNNC1, TOP2A,
TP53I3, TPBG, TPD52, TPM4, TRAK1, TRAM1, TRIM29, TSEN2, TSPAN1, TSPAN5, TXN, UGDH, WASF1, WDR37, YWHAB, ZNF512B

Down-regulated or lower (249):
HEXA, RETREG1, TPSAB1, PLA2G2A, GRP, IL18RAP, IL7R, ATRAID, CFTR, NKX3-1, IFI6, HPCAL1, TNFAIP6, RUBCNL, SLC75A1, AIM2, DPF2, ZNF586, HSPB8, ATP10B, NXF3, DNAJA3, MXRA7, GSTZ1, NPEPL1,
NT5E, CHI3L1, SCRG1, ABL1, NENF, TCEAL2, MGAM, L1TD1, ABCC4, MCAM, MAGEA6, SCG2, NDUFS6, SCGN, ZNF593, TM4SF4, SLC24A3, SMTN, MMP3, MT1X, APOB, MGP, KIF5C, MT1HL1, MT1G,
NANOG, DPEP1, DAPK1, IFIT1, PCSK1N, AQP1, SDF4, ARG2, RHOQ, JMJD6, SPINK1, MAGEA3, HMG20B, TLR4, WSB1, CTSE, GZMB, DDIT4, SV2C, SNX10, CYP1B1, RNASE1, ASCL1, NDC80, NPL,
AKAP12, SCUBE2, CCRL2, AQP9, CXCL11, LGR5, ACP5, TMEM100, TENT5A, EIF1AY, MMP7, SELE, PLA1A, IGLL1, EFNB2, SDC4, TESC, APIP, PCOLCE2, FABP1, RSAD2, PLCB3, PCK1, MT1F, PLIN2,
UCHL1, ARHGAP6, NXN, PMP22, HEPH, PENK, CALCA, CRTAC1, SQSTM1, TUBB2B, DHX40, MMP12, ESR1, MFSD12, GAL, VNN1, REG1A, UTP14A, GMPR, BIRC3, ADGRG2, ENPP1, PLN, SCG3, IFI27,
IFI44L, TIMP3, OLFM4, ALOX5, IGFBP1, LTBP3, ST18, RAB20, YIF1A, IFI44, PHC2, GSPT2, DMBT1, SERPINB1, FABP6, FUT8, RGS1, REG3A, MSH6, MAMLD1, LYPD1, INSM1, ITIH5, ADIRF, ACTG2,
ZBTB20, PCGF2, NGRN, TPSB2, CCL20, SPON2, MT1M, PRDX4, IFIT3, AOPEP, GCAT, PPP2R3C, PLTP, DEFA5, CXCL5, TFPI, CXCL6, ATF3, FGFR1, HERC5, PCP4, MME, EPHA3, ELOB, CASP10,
SCN3A, RAI2, PDZRN3, SOD3, GATA6, AKR7A2, SORBS1, GREM1, ISL1, CFB, FBP1, IL13RA2, CRISPLD2, PIR, TSC22D1, BCHE, CYP1A2, NBEA, TXNIP, CTSK, ANXA13, SUCO, CFD, SLCO1B3, MT1E,
SULT1C2, TMEM140, ORM1, LSM5, TXLNA, BST2, ACKR3, CAVIN3, SSPN, CBX3, NCAM1, CYP3A4, PPP1R3C, RBPMS, SST, PTPRN2, PAGE4, CHRDL1, IGF1, CYP3A5, CLTC, CHMP4A, PRDX2, MT1H, TAX1BP1,
DEFA6, KMO, BAG2, MT2A, SLCO4C1, EGFL6, TSPAN13, DES, PLEKHM1, GLA, MNAT1, ALDOC, IDO1, PRUNE2, EYA1, PHLDA1, CASP1, RNF128, HLA-B, GPC4, BEX1, MANSC1, PTP4A3, COL6A2
